transfection with siRNA targeting metastasis suppressor MAP2K6 GSE53668 mcf7:252
Homo sapiens, Enrichr library MCF7 Perturbations from GEO

Study: GSE53668
Set type: genes differentially expressed in MCF7 cells after a perturbation
Resource: http://www.ncbi.nlm.nih.gov/geo/

Up-regulated or higher (416):
ABCE1, ABRACL, ACTL6A, ADIPOR1, AGR3, ALDOA, AMD1, ANAPC16, ANXA2, ANXA2P2, ANXA3, ANXA7, AREG, ARL6IP1, ARL8B, ARPC1B, ARPP19, ASAH1, ATP1B1, ATP5F1E, ATP5MC2, ATP5ME, ATP5PF, ATP6AP1, ATP8B1,
AUP1, AZIN1, B2M, BAG3, BAMBI, BATF, BCAS3, BEX3, BOD1, BOLA2, BRMS1, BTBD1, BUB3, BZW1, C12orf57, C1QBP, CAPZA1, CAPZA2, CAV1, CBX3, CCNB1, CCNC, CCNG1, CD164, CD24,
CDH1, CDH3, CDIPT, CDKN1B, CEACAM6, CERS2, CHCHD3, CHMP2B, CIAO2A, CKS2, CMC1, CMPK1, CMTR2, CNIH1, COA6, COPS3, COPS5, COX5B, COX6A1, COX7A2, COX7B, COXFA4, CREG1, CSRP1, CTNNAL1,
CTSH, CUTA, CYC1, CYP1B1, CYP51A1, DBF4, DCAF6, DCPH1, DDR1, DERL1, DHCR24, DKK1, DNAJB6, DNAJB9, DNAJC15, DPH3, DPM1, DSTN, DYNLL1, DYNLT1, EEF1D, EEF2, EID1, EIF1AX, EIF3CL,
EIF3M, ELOC, ENO1, ENOPH1, ENSA, EOLA1, EPCAM, ERH, ERMP1, ETFA, FDFT1, FIS1, FMR1, FTH1, FTH1P5, FTL, FUCA2, FUT8, FXYD3, FYTTD1, GCSHP5, GMFB, GNB2, GNG10, GNG5,
GOLPH3, GPRC5A, GTPBP4, H2BC12, HACD2, HARS1, HIF1A, HINT1, HNRNPC, HNRNPH1, HSCB, HSPA1A, HSPA8, HSPE1, HTATIP2, IER5, INSIG1, ISOC1, ITGAV, ITM2B, JTB, JUP, KDELR2, KGD4, KIAA1191,
KLF10, KLHDC2, KPNA2, KRT10, KRT80, LAMTOR1, LAPTM4A, LAPTM4B, LASP1, LMNB1, LOC100129361, LOC100506847, LOC728825, LRATD2, LSM5, LXN, LYPLA1, MAL2, MANSC1, MAP1LC3B, MARCKSL1, MCM6, ME1, METTL2B, MFSD1,
MGAT2, MGAT4B, MGST1, MICU2, MIR21, MMADHC, MOAP1, MORF4, MPLKIP, MREG, MRPL33, MRPL36, MRPL49, MRPS21, MRPS28, MSMO1, MT-CO3, MT-ND4, MT2A, MTCH1, MTHFD2, MTPN, MYO1B, NAA50, NAP1L1,
NDUFA1, NDUFA3, NDUFB4, NDUFC2, NDUFV2, NEDD9, NELFCD, NHERF1, NHP2, NIPSNAP3A, NMD3, NME1, NOL11, NPC2, NPTN, NPY1R, NQO1, NR2F2, NRIP1, NSUN2, NUCLEOLIN, NUDT19, ODC1, ORC6, OST4,
OTUD6B, PABIR2, PABPC3, PABPC4, PAIP1, PAK1IP1, PAPSS2, PARD6B, PARK7, PCNA, PDCD10, PDCL3P4, PERP, PFDN4, PFN1, PFN2, PHB2, PHLDA2, PLEKHF2, PLK2, PNMA1, POLE3, POMP, PPA1, PPIC,
PPIL1, PPP1R15B, PPT1, PRDX1, PRDX4, PRMT6, PRR13, PRSS23, PSMA1, PSMA6, PSMB3, PSMC4, PSMC6, PSMD12, PSMD8, PSMG1, PTMAP5, PTP4A1, PTP4A2, PTTG1IP, RAB10, RAB6C, RACGAP1, RAD21, RAD23B,
RAN, RAP2C, RBMX, RCN2, RHEB, RHPN2, RINT1, RND3, RNF11, RNF114, RNF149, RNFT1, RPA3, RPL13A, RPL19, RPL22L1, RPL23, RPL26, RPL35A, RPL36, RPL36AL, RPL4, RPL7, RPN1, RPS13,
RPS25, RPS26, RPS27A, RPS5, RPS8, RPS9, RTN4, S100A10, S100A11, S100A16, S100P, SARAF, SDCBP, SEC11A, SEC23A, SEC23B, SEC61G, SELENOF, SELENOS, SEMA3C, SERINC1, SERPINA3, SF3B5, SGPP1, SH3BGRL,
SKP1, SLC12A2, SLC19A2, SLC25A24, SLC25A32, SLC25A43, SLC38A6, SMG8, SMS, SNHG16, SNHG29, SNHG8, SNRPD1, SNRPE, SNX5, SNX6, SPCS1, SPTSSB, SRM, SRP19, SRSF11, SSR1, SSR2, SSR4, STARD7,
STK39, STRA13, SUCLA2, SUCO, SULF2, SUMO2, SUMO4, SYPL1, TATDN1, TAX1BP3, TBK1, THOC7, TM9SF2, TM9SF3, TMA7, TMED2, TMED7, TMEM106C, TMEM123, TMEM135, TMEM14A, TMEM14B, TMEM14C, TMEM38B, TMEM64,
TMX1, TNFRSF12A, TOMM20, TOMM5, TOMM6, TPBG, TPD52, TPI1, TRIM16, TSPYL1, TSPYL4, TUBA1A, TUBB, TXN, UBA2, UBE2E3, UBE2G1, UBP1, UBQLN2, UGDH, UNG, UQCR11, UQCRFS1, USP32P2, VAMP3,
VAMP7, VAMP8, WDR82, WWP1, XBP1, XPOT, YTHDF3, YWHAG, YWHAQ, YWHAZ, ZFAS1, ZMPSTE24, ZNF217, ZNF367, ZNG1A, ZNG1F

Down-regulated or lower (184):
ACTG1 ADAR AGR2 AHSA1 ALYREF ARMCX6 ARPC1A ARPC3 ATF4 ATP5F1A ATP5F1B ATP5MG ATP5PB C14orf119 CBX1 CCND1 CCT2 CCT3 CCT6A CCT7 CCT8 CDC20 CDK1 CDK2AP1 CFL1
COX6C DAD1 DRG1 DUT DYNLT3 EEF1A1 EEF1A1P9 EEF1G EIF2S2 EIF3D EIF3E EMC4 FADD FAU FEN1 FTSJ3 FXR1 GAPDH GLA GSTM3 H2AJ H2BC12L H2BC5 H3-3B H3P6
H4C3 HLA-A HMGN2 HMGN3 HMMR HNRNPA1 HNRNPA1P10 HSBP1 HSP90AA1 HSP90AB1 HSP90B1 HSPA1B HSPB1 HSPD1 HUWE1 IARS1 ID1 ID2 INTS8 ISCU KARS1 KRT18 KRT19 KRT8 LDHA
LGALS1 LOC100507328 MAGED1 MALAT1 MCM2 MPHOSPH10 MRFAP1 MT-CO1 MT-CO2 MT-ND2 MYL12A MYL6 NACA NBPF10 NBPF14 NBPF15 NDUFAB1 NDUFB3 NDUFB8 NDUFB9 NGRN NPM1 NRCAM PABPC1 POLR2G
POLR3K PPIA PPP1CA PRC1 PSMA4 PSMA7 PSMB6 PSME2 PTMA RAB1A RAB31 RANBP1 RAP1B RARS1 RASEF RCC2 RHOBTB3 RNASEH2A RPL12 RPL13AP6 RPL18 RPL23A RPL24 RPL27 RPL30
RPL32 RPL34 RPL35 RPL36A RPL37A RPL39 RPL41 RPL6 RPL9 RPLP0 RPP21 RPS14 RPS15 RPS16 RPS17 RPS18 RPS19 RPS2 RPS20 RPS21 RPS23 RPS24 RPS4X RPS6 RPS7
RPSA SDHAP1 SEC13 SEC61B SELENOW SET SLC25A3 SLC25A5 SLC39A6 SLIRP SNHG6 SNRNP25 SNRPA1 SNRPB SNRPD2 SNRPG SRP9 SRSF9 TBCB TCEAL3 TMSB4X TOP1 TOPBP1 TPT1 TRMT112
TSPAN13 TUBA1B TUBA1C UBA52 UBE2E1 UBL5 VDAC2 WDR83OS ZWINT
